Genes Down-Regulated In Inferior Olive Of 5 Week Old Atxn1[154Q/2Q] Vs WT GSE122099
Mus musculus, Enrichr library HDSigDB Mouse 2021

Study: GSE122099
Set type: gene signatures collected for Huntington's disease research
Resource: https://www.hdinhd.org/

Genes (35):
- Calb2 (calbindin 2)
- Chga (chromogranin A)
- Chgb (chromogranin B)
- Cnih3 (cornichon family AMPA receptor auxiliary protein 3)
- Crh (corticotropin releasing hormone)
- Drc12 (dynein regulatory complex subunit 12)
- Eomes (eomesodermin)
- Gal (galanin and GMAP prepropeptide)
- Galnt2 (polypeptide N-acetylgalactosaminyltransferase 2)
- Gpr88 (G-protein coupled receptor 88)
- Hoxd1 (homeobox D1)
- Htra1 (HtrA serine peptidase 1)
- Kcng1 (potassium voltage-gated channel, subfamily G, member 1)
- Kcnj14 (potassium inwardly-rectifying channel, subfamily J, member 14)
- Kcnq4 (potassium voltage-gated channel, subfamily Q, member 4)
- Lgi2 (leucine-rich repeat LGI family, member 2)
- Mdfi (MyoD family inhibitor)
- Myl12b (myosin, light chain 12B, regulatory)
- Nme3 (NME/NM23 nucleoside diphosphate kinase 3)
- Nppc (natriuretic peptide type C)
- Paqr7 (progestin and adipoQ receptor family member VII)
- Phox2b (paired-like homeobox 2b)
- Pou4f1 (POU domain, class 4, transcription factor 1)
- Prkcd (protein kinase C, delta)
- Prok1 (prokineticin 1)
- Pvalb (parvalbumin)
- Rims4 (regulating synaptic membrane exocytosis 4)
- Rplp2-ps1 (ribosomal protein lateral stalk subunit P2, pseudogene 1)
- Rps16 (ribosomal protein S16)
- Rps8 (ribosomal protein S8)
- Rps9 (ribosomal protein S9)
- Stac (src homology three (SH3) and cysteine rich domain)
- Tph2 (tryptophan hydroxylase 2)
- Tpt1 (tumor protein, translationally-controlled 1)
- Zc3h11a (zinc finger CCCH type containing 11A)
